Organism: Homo sapiens
Source: Harmonizome dataset NIBR DRUG-seq U2OS MoA Box Gene Expression Profiles
Set type: drug perturbation
Association: gene-drug perturbation associations by differential expression of gene following drug perturbation
Measurement: gene expression by RNA-seq

Increased expression (4):
TIMM8B, CETP, KRT23, BOLA2B

Gene set: AD-92-QZ55_0.1uM
Dose=0.1uM, Tmc-353121 (Novartis, 11249932)
Link: https://pubchem.ncbi.nlm.nih.gov/compound/11249932
